Organism: Homo sapiens
Source: Enrichr library LINCS L1000 Chem Pert Consensus Sigs
Set type: genes differentially expressed after treatment with a drug or compound
Resource: https://maayanlab.cloud/sigcom-lincs/#/Download

Up-regulated or higher (246):
TSC22D1, FKBP11, ZFAND1, FTL, ADAMTS1, CRIP2, PDE2A, ARMCX6, IDO1, RAD23B, TFF3, IGFBP4, CCNB1, CLCA4, AKR1C2, ASS1, CD200, CDKN2A, HMGCS2, ZBTB35, TIMP3, PSAT1, LGALS1, ENPP2, SEMA4C,
CCL13, APOD, ADIRF, PLPP2, SERPINI1, EDNRB, RELN, TNFRSF11B, TRAF1, FMO2, CLCA1, AGTR1, SCGB1D2, PCOLCE, PCK2, ROBO1, GATA3, SPRY1, NDRG2, MEOX2, CTSK, KLHL24, VCAM1, HSPB6, MAFF,
FHL1, RNF128, EIF2S3, PIGV, SNX11, CEBPB, SELE, KCNE4, CYBRD1, SCAND1, CD69, IGFBP2, GZMB, CAPNS1, KRT7, AKR7A3, DDIT3, PPARG, S100P, GNG11, INPP4B, PFN2, TGFBI, PKIG, SATB2,
RSL24D1, SQSTM1, SLC38A1, HMGA1, FZD4, XYLT1, LUM, OARD1, POLG2, CA2, JUNB, CLDN4, IRS2, AKT3, HSD17B11, FOSB, SLC3A2, GOLT1B, GABRP, EHF, PMP22, SETBP1, GLUD2, HSPB7, TFPI2,
GZMK, RGS16, GDF15, SNAI2, PRDX2, TGFBR2, MRPS35, PGAM1, POSTN, PLSCR3, ADAMTS5, PIP, IL7R, HEY1, KRAS, TGFBR3, CXCL12, RELB, DSP, RETREG2, HERPUD1, CHIC2, EMX2, TRIB2, PROM1,
KLRF1, PDK4, PHGDH, COX7A1, SMAD7, PDHX, CXCL9, CEMIP, STAT5A, TFPI, GTF2IRD1, STC2, CBS, CCNG2, AKR1C3, MMP1, VEGFA, IL2RB, DNAJB6, MYBPC1, SERPINF1, AKR7A2, CCNB1IP1, DYRK3, MCOLN1,
DNAJB9, SPRY2, APOLD1, ADH1B, NQO1, ABCB1, CCNF, LETMD1, TPBG, STEAP1, RUNX3, KYNU, MTHFD2, CXCL13, CDKN2C, DYRK1A, FOXG1, CA4, AKR1C1, SHMT2, SPINK4, COL6A3, JARID2, SLC39A6, MS4A12,
CBX7, TNFAIP8, PSMD10, CEBPG, CCL19, TIMP1, TSPAN7, GPR137B, CCL4, FABP4, SVEP1, BHLHE41, MMP12, KRT18, CCL21, ADGRE5, INSM1, LCK, NKG7, GREM1, CAMK2N1, TFF1, ADGRL4, SINHCAF, CAVIN3,
SPRY4, MLPH, MRPL49, CD63, KLRB1, FIS1, PLPP1, OLFM4, CCR7, PRF1, CCN3, PITPNC1, KLF9, ATF3, KLRK1, SLC7A11, RTN2, ASNS, GZMH, HOXB7, FCGBP, GNLY, ANPEP, FCER1A, IL7,
GZMA, MUC2, NEO1, ATF4, ARHGAP32, WEE1, EIF4B, CLDN7, ARPP19, GHITM, KLRD1, CHMP4A, CHAC1, LDB2, ADH5, GOLGA8A, CD96, CD40, TWIST1, SLC38A2, UGDH

Down-regulated or lower (247):
ADAM9, CDH1, TKT, ELK3, WWC1, KBTBD11, VNN1, HOPX, SNAP25, GALNT2, HAMP, IPO9, LRP8, ARG1, FBXO11, SFTPA2, CSRP1, TRAK2, SFTPB, SULT1C2, HMOX1, MYLK, RAG1, NUP93, DUOX1,
F3, TRA2A, PAPOLA, PNMA8A, DEFB1, LSM5, FBXO2, GTPBP8, ARHGDIB, GPM6A, PPA1, PCDH9, SP110, HSPB8, ACAT2, HERC5, NSDHL, INSIG1, NMI, BARD1, PCP4, MYOF, TRIM14, CLPX, FAH,
DNTT, CDA, KLK8, CFP, STEAP3, VCAN, PCNA, UCP2, ORM1, GLIPR1, E2F2, CASP10, S100A11, ADGRA3, GALNT6, PDZK1IP1, GNAI1, DIPK1A, SHCBP1, SATB1, ERAP2, NEFM, SUB1, CLU, POLE2,
MARCO, WASHC4, HAL, TNNT1, MPO, MBP, METRN, CEACAM6, DPYSL3, SLC7A7, XAF1, SDC1, EEF1A2, STAR, IRS1, PCYOX1, ALOX5AP, MSMO1, RNASE2, TLR4, NOP56, USP7, ABCC5, DAPK1, LTBP1,
ELANE, SPINK2, PNMA2, CYP51A1, ADA, MTCL1, SPARC, SPP1, RAB11FIP1, C7, DSG1, FAM111A, HMGCS1, CTSV, BASP1, RNASE6, RUVBL1, NSG1, HLX, IL13RA2, CYCS, ANXA4, PEG3, SRM, RRS1,
ANXA3, SPAG5, PAF1, SLC2A5, CYBB, TUBB4B, CTNNAL1, HACD2, S100A8, KLK10, KCNJ15, KCNJ16, MATN2, RAB25, COL10A1, DHCR24, POLD2, IFIT3, CREB1, GRB14, NRCAM, SH3TC1, NRIP3, BICD1, RFC5,
GALNT11, CAVIN1, CHST2, ENC1, S100A12, IFI16, CTSH, TMEM255A, AHNAK2, GGCT, ZC3HAV1, FGG, CDC25A, MAP7, CDCA4, ISG15, LPIN1, EIF4G1, OAS3, RBMS1, MYH10, CCT6A, RUNX1, IFI6, ZDHHC11,
PUDP, ABCD3, ATP7A, S100A7, NPR3, ECM1, RETREG1, PTPN13, PSIP1, GPX3, SLPI, PVALB, CFD, KIF5B, CDC45, ADA2, DKK3, GP1BB, HERC6, NUDT9, DYNLL1, S100A9, KLK11, CBX3, MECOM,
ANOS1, FDPS, DLK1, DRAM1, ITGB2, SLC2A9, AK4, SQLE, HNRNPH1, PRG2, EIF5A, ITGB7, LBP, CD44, SNRPF, AMIGO2, LTA4H, AQP3, PPP1R9A, CCND2, MTF2, GRAMD1B, S100A10, GSTP1, NOTCH2,
BID, REEP1, AEBP1, DHCR7, LAIR1, CHST15, SCD, RPS4Y1, LILRA2, FLRT3, RNASET2, PTPRE, HNRNPA2B1, IL17RA, FKBP5, CIT, RRP12, NDNF, GSTM3, TUBA4A, WWTR1, VSIG4

Set: Mercaptopurine
